Gene list: Sivelestat (sodium tetrahydrate)_C32
Species: Homo sapiens
Database: Harmonizome dataset Tahoe Therapeutics Tahoe 100M Perturbation Atlas
Description: Sivelestat (sodium tetrahydrate) perturbation in C32 cell line (Tahoe Therapeutics)
Set type: drug perturbation
Association: gene-drug perturbation associations by differential expression of gene following drug perturbation
Measurement: gene expression by RNA-seq

Increased expression (100):
FN1, HSP90B1, PDIA4, HSPA5, NAMPT, UBR5, LEF1, TMEM178B, MDM2, HIVEP3, PRELID2, CALR, EGLN1, ESYT2, APP, NBAS, CANX, HIF1A, CDC73, TAC4, ZYX, PPFIA4, PPFIBP1, CHSY1, VGF,
EYA1, ARRDC3, PLA2G4A, LOC112694756, SLC2A3, MCL1, FNDC3B, PDE4D, IL1RAP, AFDN, LRMDA, PJA2, COG5, FMNL2, RNF145, SLC5A3, SPTBN1, MACF1, SPRED1, COPA, NHSL1, PYGB, LUC7L2, ZFAND3, HOOK2,
ERRFI1, FLNB, NEDD4L, HNRNPA2B1, RBM33, STAT1, IFRD1, GPRC5A, MIDEAS, HYOU1, UBE2H, NEK7, PICALM, CTNNA1, EXOC4, VGLL4, HIVEP2, IGF1R, ACSL3, INSIG2, HELZ, KDM3A, MYH9, FBXO7, USP9X,
PRKAR1A, RASA3, UBA6, ITGB3, BTBD9, SOX13, MBD5, PFKFB4, AHNAK, UBE2D3, CPEB2, RBM39, CAPRIN1, KMT2E, VMP1, CDK19, DYNC1H1, NIBAN2, TOP2B, ABCA1, SPAG9, AFAP1, RNF150, SMYD3, TBL1XR1

Decreased expression (100):
- GAPDH (glyceraldehyde-3-phosphate dehydrogenase)
- VIM (vimentin)
- IGFBP5 (insulin like growth factor binding protein 5)
- S100A6 (S100 calcium binding protein A6)
- TMSB10 (thymosin beta 10)
- GPC6 (glypican 6)
- ACTG1 (actin gamma 1)
- HLA-B (major histocompatibility complex, class I, B)
- CALD1 (caldesmon 1)
- SERPINE2 (serpin family E member 2)
- MAGI2 (membrane associated guanylate kinase, WW and PDZ domain containing 2)
- TIMP3 (TIMP metallopeptidase inhibitor 3)
- DCT (dopachrome tautomerase)
- NUCKS1 (nuclear casein kinase and cyclin dependent kinase substrate 1)
- NLGN1 (neuroligin 1)
- SCD (stearoyl-CoA desaturase)
- FRMD4A (FERM domain containing 4A)
- S100A9 (S100 calcium binding protein A9)
- FMN1 (formin 1)
- POTEF (POTE ankyrin domain family member F)
- AKAP12 (A-kinase anchoring protein 12)
- PTMA (prothymosin alpha)
- HILPDA (hypoxia inducible lipid droplet associated)
- HSP90AA1 (heat shock protein 90 alpha family class A member 1)
- RPS8 (ribosomal protein S8)
- B2M (beta-2-microglobulin)
- TAGLN2 (transgelin 2)
- NAV3 (neuron navigator 3)
- MARCKS (myristoylated alanine rich protein kinase C substrate)
- ARPC1B (actin related protein 2/3 complex subunit 1B)
- LMNA (lamin A/C)
- MDGA2 (MAM domain containing glycosylphosphatidylinositol anchor 2)
- PITPNC1 (phosphatidylinositol transfer protein cytoplasmic 1)
- TPT1 (tumor protein, translationally-controlled 1)
- LGALS3 (galectin 3)
- HSPB1 (heat shock protein family B (small) member 1)
- FTL (ferritin light chain)
- RPLP1 (ribosomal protein lateral stalk subunit P1)
- TPI1 (triosephosphate isomerase 1)
- SPARC (secreted protein acidic and cysteine rich)
- CENPF (centromere protein F)
- S100A10 (S100 calcium binding protein A10)
- GDF15 (growth differentiation factor 15)
- TMEM158 (transmembrane protein 158)
- CTTNBP2 (cortactin binding protein 2)
- PRKRIP1 (PRKR interacting protein 1)
- EHBP1 (EH domain binding protein 1)
- CTSD (cathepsin D)
- EGR1 (early growth response 1)
- RPL35A (ribosomal protein L35a)
- MT2A (metallothionein 2A)
- KTN1 (kinectin 1)
- PTCHD4 (patched domain containing 4)
- VDAC1 (voltage dependent anion channel 1)
- CD74 (CD74 molecule)
- GNAS (GNAS complex locus)
- NPC1 (NPC intracellular cholesterol transporter 1)
- PLIN2 (perilipin 2)
- CD44 (CD44 molecule (IN blood group))
- MTHFD1L (methylenetetrahydrofolate dehydrogenase (NADP+ dependent) 1 like)
- NAV1 (neuron navigator 1)
- MYO10 (myosin X)
- RPL37A (ribosomal protein L37a)
- MTDH (metadherin)
- ARPC2 (actin related protein 2/3 complex subunit 2)
- TRIM2 (tripartite motif containing 2)
- LGALS1 (galectin 1)
- LOC102724023 (glutamine amidotransferase class 1 domain containing 3B)
- TM4SF1 (transmembrane 4 L six family member 1)
- COL19A1 (collagen type XIX alpha 1 chain)
- PABPC1 (poly(A) binding protein cytoplasmic 1)
- IMMP2L (inner mitochondrial membrane peptidase subunit 2)
- TAX1BP1 (Tax1 binding protein 1)
- IGFBP2 (insulin like growth factor binding protein 2)
- MFSD12 (major facilitator superfamily domain containing 12)
- ENO2 (enolase 2)
- ANKRD12 (ankyrin repeat domain 12)
- CALM1 (calmodulin 1)
- CYB5R3 (cytochrome b5 reductase 3)
- RPL34 (ribosomal protein L34)
- MT1X (metallothionein 1X)
- HMGA1 (high mobility group AT-hook 1)
- PLOD1 (procollagen-lysine,2-oxoglutarate 5-dioxygenase 1)
- IFI16 (interferon gamma inducible protein 16)
- RPS19 (ribosomal protein S19)
- MYO1E (myosin IE)
- ENO1 (enolase 1)
- RPLP2 (ribosomal protein lateral stalk subunit P2)
- RBMS3 (RNA binding motif single stranded interacting protein 3)
- KDM2A (lysine demethylase 2A)
- IFITM3 (interferon induced transmembrane protein 3)
- IFI6 (interferon alpha inducible protein 6)
- RPL9 (ribosomal protein L9)
- PTPN12 (protein tyrosine phosphatase non-receptor type 12)
- DSTN (destrin, actin depolymerizing factor)
- CUX1 (cut like homeobox 1)
- RPL30 (ribosomal protein L30)
- NEGR1 (neuronal growth regulator 1)
- PTPRD (protein tyrosine phosphatase receptor type D)
- RNF24 (ring finger protein 24)
